fenoprofen-3612
Homo sapiens, Harmonizome dataset CMAP Signatures of Differentially Expressed Genes for Small Molecules

Set type: small molecule perturbation
Association: gene-small molecule associations by differential expression of gene following small molecule perturbation
Measurement: gene expression by microarray

Increased expression (99):
OXCT2 SEMA5A SYDE1 ZNF518A TLN2 SPINK2 RERE EFR3B PEG10 GP5 HLA-DPA1 MUC5B GPR153 DSC1 PKP1 CA10 MGAT3 MUC5AC ATP10A DAPK2 PRODH2 C1orf54 CLSTN3 KEL ACO2
WDR62 VCAN MYLK CEP41 PRDM12 MARK4 CD200 SGK2 RIMS2 PPP2R5B DYRK3 DDX51 SMPX ZBTB20 IFNW1 ITIH3 CD5L BCAM FOLR2 NEUROD1 SYN2 TMEM140 TP63 MBD2 BMP15
RASAL2 SAFB RNF32 ZNF862 SRGAP3 PTCH2 KCNN1 GYG2 SPARCL1 SNAP25 BLTP1 MRTFA MYH15 BTN2A2 IFI6 CD36 SASH3 NCLN OLIG2 RAB6B CALCR CDH2 INA SHFL CD5
NECAB2 ITPR1 ADH7 AFF2 KIR3DX1 TBC1D2 MEOX1 RORC NCF4 PTGDR2 PRKG2 RNASE1 CTSS RCBTB2 EPHA5 GUCA2A S100A8 TM4SF1 CSF1 OSBPL10 MAGOH2P TM4SF20 TTLL7 NOD1

Decreased expression (100):
- A4GALT (alpha 1,4-galactosyltransferase (P1PK blood group))
- ABHD17B (abhydrolase domain containing 17B, depalmitoylase)
- ACTG2 (actin gamma 2, smooth muscle)
- ACTN4 (actinin alpha 4)
- ADCY6 (adenylate cyclase 6)
- AKIP1 (A-kinase interacting protein 1)
- ALOX12P2 (arachidonate 12-lipoxygenase pseudogene 2)
- ANKRD40 (ankyrin repeat domain 40)
- ARHGDIG (Rho GDP dissociation inhibitor gamma)
- ATP8B1 (ATPase phospholipid transporting 8B1)
- BAGE (B melanoma antigen)
- CACNA1H (calcium voltage-gated channel subunit alpha1 H)
- CAMK4 (calcium/calmodulin dependent protein kinase IV)
- CATSPERZ (catsper channel auxiliary subunit zeta)
- CDK3 (cyclin dependent kinase 3)
- CLDND1 (claudin domain containing 1)
- CLUHP3 (CLUH pseudogene 3)
- COX6A2 (cytochrome c oxidase subunit 6A2)
- CTSD (cathepsin D)
- CWF19L1 (CWF19 like cell cycle control factor 1)
- CYBA (cytochrome b-245 alpha chain)
- CYP2B7P (cytochrome P450 family 2 subfamily B member 7, pseudogene)
- DCAF13 (DDB1 and CUL4 associated factor 13)
- DOK2 (docking protein 2)
- EIF2S3 (eukaryotic translation initiation factor 2 subunit gamma)
- EML4 (EMAP like 4)
- ENTPD5 (ectonucleoside triphosphate diphosphohydrolase 5)
- EPN1 (epsin 1)
- EPPK1 (epiplakin 1)
- ERN1 (endoplasmic reticulum to nucleus signaling 1)
- FRG1 (FSHD region gene 1)
- GLDC (glycine decarboxylase)
- GNL3LP1 (G protein nucleolar 3 like pseudogene 1)
- GPATCH2L (G-patch domain containing 2 like)
- GPR27 (G protein-coupled receptor 27)
- GSTCD (glutathione S-transferase C-terminal domain containing)
- GUCY1B2 (guanylate cyclase 1 soluble subunit beta 2 (pseudogene))
- GUSBP3 (GUSB pseudogene 3)
- H2BC17 (H2B clustered histone 17)
- IFNA17 (interferon alpha 17)
- INCENP (inner centromere protein)
- INKA2 (inka box actin regulator 2)
- KANSL1L (KAT8 regulatory NSL complex subunit 1 like)
- KCTD17 (potassium channel tetramerization domain containing 17)
- KIAA0894
- KLC2 (kinesin light chain 2)
- KLHL12 (kelch like family member 12)
- KRT15 (keratin 15)
- LIME1 (Lck interacting transmembrane adaptor 1)
- MAP3K1 (mitogen-activated protein kinase kinase kinase 1)
- MBOAT2 (membrane bound glycerophospholipid O-acyltransferase 2)
- MBTD1 (mbt domain containing 1)
- MDM4 (MDM4 regulator of p53)
- MED18 (mediator complex subunit 18)
- MMP9 (matrix metallopeptidase 9)
- MOB3B (MOB kinase activator 3B)
- MTNAP1 (mitochondrial nucleoid associated protein 1)
- NAA50 (N-alpha-acetyltransferase 50, NatE catalytic subunit)
- NIPAL2 (NIPA like domain containing 2)
- NPIPB15 (nuclear pore complex interacting protein family member B15)
- ONECUT2 (one cut homeobox 2)
- PCDHB8 (protocadherin beta 8)
- PGBD5 (piggyBac transposable element derived 5)
- PMCH (pro-melanin concentrating hormone)
- POLR3F (RNA polymerase III subunit F)
- PRR4 (proline rich 4)
- QPCTL (glutaminyl-peptide cyclotransferase like)
- QTRT1 (queuine tRNA-ribosyltransferase catalytic subunit 1)
- RAB9A (RAB9A, member RAS oncogene family)
- RIBC2 (RIB43A domain with coiled-coils 2)
- RNF208 (ring finger protein 208)
- RPL13P5 (ribosomal protein L13 pseudogene 5)
- SLC38A12 (solute carrier family 38 member 12)
- SLC8B1 (solute carrier family 8 member B1)
- SMPD2 (sphingomyelin phosphodiesterase 2)
- SPAG4 (sperm associated antigen 4)
- SPANXC (SPANX family member C)
- SPINK4 (serine peptidase inhibitor Kazal type 4)
- STAG3L4 (STAG3 cohesin complex component like 4 (pseudogene))
- SUV39H2 (SUV39H2 histone lysine methyltransferase)
- SUZ12P1 (SUZ12 pseudogene 1)
- TARP (TCR gamma alternate reading frame protein)
- TBL1XR1 (TBL1X/Y related 1)
- TBL1Y (transducin beta like 1 Y-linked)
- TET3 (tet methylcytosine dioxygenase 3)
- TGIF1 (TGFB induced factor homeobox 1)
- TMC7 (transmembrane channel like 7)
- TNFRSF14 (TNF receptor superfamily member 14)
- TOM1 (target of myb1 membrane trafficking protein)
- TRAPPC14 (trafficking protein particle complex subunit 14)
- TRDMT1 (tRNA aspartic acid methyltransferase 1)
- TRIM25 (tripartite motif containing 25)
- TRPS1 (transcriptional repressor GATA binding 1)
- USP36 (ubiquitin specific peptidase 36)
- VPS9D1 (VPS9 domain containing 1)
- WDR18 (WD repeat domain 18)
- WDR91 (WD repeat domain 91)
- YY2 (YY2 transcription factor)
- ZNF428 (zinc finger protein 428)
- ZNF484 (zinc finger protein 484)
